Organism: Homo sapiens
Source: Harmonizome dataset Tahoe Therapeutics Tahoe 100M Perturbation Atlas
Set type: drug perturbation
Association: gene-drug perturbation associations by differential expression of gene following drug perturbation
Measurement: gene expression by RNA-seq

Increased expression (100):
NAMPT, SPTBN1, TRIO, SMAD3, MYH9, HSP90AA1, IRS2, ARHGAP26, DENND2B, FLNA, NAP1L1, NRIP1, ABTB2, NFIB, GLS2, RB1CC1, NPM1, MDM2, ANKRD33B, WDR43, RPS12, ATP13A3, STAT1, APP, PBX1,
RPL37A, RPS17, CHMP5, HNRNPU, IGFN1, PRRC2C, SKAP2, CAVIN1, RUNX1, LMNA, RPL26, RPS3, GPRC5A, NFE2L1, CCDC146, RAD21, RPS7, SAA2-SAA4, ABCC1, ARRDC3, NEDD4, GIGYF2, HNRNPH1, HMGB2, PPP1R15A,
PTPRJ, ANKRD11, NFE2L2, YWHAZ, RNF220, EIF4H, DLG1, ZMIZ1, RPL12, ANP32B, AKAP9, DNAJB6, SET, PTTG1IP, PTP4A2, SLFN5, RIPK4, YWHAQ, MBNL2, NIBAN1, ETV6, TNRC6A, ARL6IP1, DSCAM, EIF3A,
EFR3A, FNDC3B, VCAN, CSNK1G1, LRRC49, IFIH1, ZNF608, ITSN2, KLF7, SSB, FNBP1L, LUC7L3, TAF15, ABI1, ATXN10, PTK2, DHRS3, SLC25A37, RPL13A, UGCG, FAM13A, HERC1, SAA2, HPCAL1, NEDD4L

Decreased expression (100):
- IGFBP3 (insulin like growth factor binding protein 3)
- CXCL8 (C-X-C motif chemokine ligand 8)
- GAPDH (glyceraldehyde-3-phosphate dehydrogenase)
- ASPH (aspartate beta-hydroxylase)
- POTEF (POTE ankyrin domain family member F)
- FTL (ferritin light chain)
- ZFP36L1 (ZFP36 like 1 zinc finger CCCH-type)
- UBC (ubiquitin C)
- FRMD4A (FERM domain containing 4A)
- HSP90B1 (heat shock protein 90 beta family member 1)
- HSPA5 (heat shock protein family A (Hsp70) member 5)
- P4HB (prolyl 4-hydroxylase subunit beta)
- SERPINE1 (serpin family E member 1)
- MAP1B (microtubule associated protein 1B)
- PABPC1 (poly(A) binding protein cytoplasmic 1)
- VIM (vimentin)
- GPC6 (glypican 6)
- CD44 (CD44 molecule (IN blood group))
- CSF1 (colony stimulating factor 1)
- NDRG1 (N-myc downstream regulated 1)
- PFN1 (profilin 1)
- FTH1 (ferritin heavy chain 1)
- RPS6 (ribosomal protein S6)
- SPARC (secreted protein acidic and cysteine rich)
- RTN4 (reticulon 4)
- RAI14 (retinoic acid induced 14)
- PHLDA1 (pleckstrin homology like domain family A member 1)
- AKR1B1 (aldo-keto reductase family 1 member B)
- MARCKS (myristoylated alanine rich protein kinase C substrate)
- CANX (calnexin)
- S100A10 (S100 calcium binding protein A10)
- EIF1 (eukaryotic translation initiation factor 1)
- GLIS3 (GLIS family zinc finger 3)
- ACTG1 (actin gamma 1)
- CTSD (cathepsin D)
- LOC112694756 (uncharaterized LOC112694756)
- HSPB1 (heat shock protein family B (small) member 1)
- ADM (adrenomedullin)
- ZCCHC7 (zinc finger CCHC-type containing 7)
- CHCHD2 (coiled-coil-helix-coiled-coil-helix domain containing 2)
- TUBA1B (tubulin alpha 1b)
- ITGB1 (integrin subunit beta 1)
- GDF15 (growth differentiation factor 15)
- TFPI (tissue factor pathway inhibitor)
- PDIA3 (protein disulfide isomerase family A member 3)
- TPM4 (tropomyosin 4)
- RPL8 (ribosomal protein L8)
- RABGEF1 (RAB guanine nucleotide exchange factor 1)
- SCD (stearoyl-CoA desaturase)
- HLA-B (major histocompatibility complex, class I, B)
- PDIA6 (protein disulfide isomerase family A member 6)
- PKM (pyruvate kinase M1/2)
- TIMP2 (TIMP metallopeptidase inhibitor 2)
- TAX1BP1 (Tax1 binding protein 1)
- NHERF1 (NHERF family PDZ scaffold protein 1)
- LMAN1 (lectin, mannose binding 1)
- HMGCS1 (3-hydroxy-3-methylglutaryl-CoA synthase 1)
- CALR (calreticulin)
- PPIB (peptidylprolyl isomerase B)
- PLIN2 (perilipin 2)
- RND3 (Rho family GTPase 3)
- G0S2 (G0/G1 switch 2)
- SOD2 (superoxide dismutase 2)
- CXXC1 (CXXC finger protein 1)
- ELOVL5 (ELOVL fatty acid elongase 5)
- TFPI2 (tissue factor pathway inhibitor 2)
- RAB7A (RAB7A, member RAS oncogene family)
- INSIG1 (insulin induced gene 1)
- FN1 (fibronectin 1)
- TANC2 (tetratricopeptide repeat, ankyrin repeat and coiled-coil containing 2)
- VCL (vinculin)
- ARF1 (ARF GTPase 1)
- ADAR (adenosine deaminase RNA specific)
- CYB5R3 (cytochrome b5 reductase 3)
- PRKCA (protein kinase C alpha)
- FAT1 (FAT atypical cadherin 1)
- ACLY (ATP citrate lyase)
- MAP1LC3B (microtubule associated protein 1 light chain 3 beta)
- CXCL3 (C-X-C motif chemokine ligand 3)
- TM4SF1 (transmembrane 4 L six family member 1)
- UBA6 (ubiquitin like modifier activating enzyme 6)
- SETX (senataxin)
- CKAP4 (cytoskeleton associated protein 4)
- CDCP1 (CUB domain containing protein 1)
- LY6E (lymphocyte antigen 6 family member E)
- ARL4C (ARF like GTPase 4C)
- EPS8 (EGFR pathway substrate 8, signaling adaptor)
- LGALS3BP (galectin 3 binding protein)
- RPS11 (ribosomal protein S11)
- CXCL2 (C-X-C motif chemokine ligand 2)
- RPS23 (ribosomal protein S23)
- ITM2B (integral membrane protein 2B)
- SQSTM1 (sequestosome 1)
- TMEM263 (transmembrane protein 263)
- NUCKS1 (nuclear casein kinase and cyclin dependent kinase substrate 1)
- OPTN (optineurin)
- UGDH (UDP-glucose 6-dehydrogenase)
- GFPT1 (glutamine--fructose-6-phosphate transaminase 1)
- TAPBP (TAP binding protein)
- RPL35A (ribosomal protein L35a)

Gene set: Ralimetinib dimesylate_A498
Ralimetinib dimesylate perturbation in A498 cell line (Tahoe Therapeutics)
